# Selinexor _MIA PaCa-2

Organism: Homo sapiens
Source: Harmonizome dataset Tahoe Therapeutics Tahoe 100M Perturbation Atlas
Set type: drug perturbation
Association: gene-drug perturbation associations by differential expression of gene following drug perturbation
Measurement: gene expression by RNA-seq

Selinexor perturbation in MIA PaCa-2 cell line (Tahoe Therapeutics)

Increased expression (100):
- PTMA (prothymosin alpha)
- MT2A (metallothionein 2A)
- HLA-B (major histocompatibility complex, class I, B)
- XPO1 (exportin 1)
- STAT1 (signal transducer and activator of transcription 1)
- EIF2AK2 (eukaryotic translation initiation factor 2 alpha kinase 2)
- VIM (vimentin)
- TP63 (tumor protein p63)
- GPRC5A (G protein-coupled receptor class C group 5 member A)
- PARP14 (poly(ADP-ribose) polymerase family member 14)
- DST (dystonin)
- B2M (beta-2-microglobulin)
- SERPINE1 (serpin family E member 1)
- IFIT3 (interferon induced protein with tetratricopeptide repeats 3)
- ZDHHC14 (zDHHC palmitoyltransferase 14)
- RNF213 (ring finger protein 213)
- IFIH1 (interferon induced with helicase C domain 1)
- IFITM1 (interferon induced transmembrane protein 1)
- PLEKHA4 (pleckstrin homology domain containing A4)
- ISG15 (ISG15 ubiquitin like modifier)
- ENO1 (enolase 1)
- IFI6 (interferon alpha inducible protein 6)
- VMP1 (vacuole membrane protein 1)
- WARS1 (tryptophanyl-tRNA synthetase 1)
- TIMP2 (TIMP metallopeptidase inhibitor 2)
- TPM4 (tropomyosin 4)
- HLA-A (major histocompatibility complex, class I, A)
- INPP4B (inositol polyphosphate-4-phosphatase type II B)
- DOCK6 (dedicator of cytokinesis 6)
- SP100 (SP100 nuclear body protein)
- NR2F1 (nuclear receptor subfamily 2 group F member 1)
- FNDC3B (fibronectin type III domain containing 3B)
- TSC22D1 (TSC22 domain family member 1)
- CAPRIN2 (caprin family member 2)
- DENND4C (DENN domain containing 4C)
- DMXL1 (Dmx like 1)
- SERPINA3 (serpin family A member 3)
- RIGI (RNA sensor RIG-I)
- WSB1 (WD repeat and SOCS box containing 1)
- RASSF8 (Ras association domain family member 8)
- MT1E (metallothionein 1E)
- TRIM56 (tripartite motif containing 56)
- PCCA (propionyl-CoA carboxylase subunit alpha)
- PLIN2 (perilipin 2)
- PDE10A (phosphodiesterase 10A)
- HLA-E (major histocompatibility complex, class I, E)
- DNER (delta/notch like EGF repeat containing)
- NDRG1 (N-myc downstream regulated 1)
- ZC3HAV1 (zinc finger CCCH-type containing, antiviral 1)
- SDC4 (syndecan 4)
- PMP22 (peripheral myelin protein 22)
- IFIT1 (interferon induced protein with tetratricopeptide repeats 1)
- IFIT2 (interferon induced protein with tetratricopeptide repeats 2)
- PCLO (piccolo presynaptic cytomatrix protein)
- PRELID2 (PRELI domain containing 2)
- SEMA3C (semaphorin 3C)
- PTK2 (protein tyrosine kinase 2)
- NAMPT (nicotinamide phosphoribosyltransferase)
- PRKCE (protein kinase C epsilon)
- PARP9 (poly(ADP-ribose) polymerase family member 9)
- MEF2A (myocyte enhancer factor 2A)
- PTPN3 (protein tyrosine phosphatase non-receptor type 3)
- SAMHD1 (SAM and HD domain containing deoxynucleoside triphosphate triphosphohydrolase 1)
- TXNIP (thioredoxin interacting protein)
- PFKFB4 (6-phosphofructo-2-kinase/fructose-2,6-biphosphatase 4)
- FGD4 (FYVE, RhoGEF and PH domain containing 4)
- RSAD2 (radical S-adenosyl methionine domain containing 2)
- PLSCR1 (phospholipid scramblase 1)
- OAS3 (2'-5'-oligoadenylate synthetase 3)
- TPI1 (triosephosphate isomerase 1)
- NGFR (nerve growth factor receptor)
- MYADM (myeloid associated differentiation marker)
- DDX41 (DEAD-box helicase 41)
- RAB7A (RAB7A, member RAS oncogene family)
- ZBTB1 (zinc finger and BTB domain containing 1)
- OPTN (optineurin)
- IFITM3 (interferon induced transmembrane protein 3)
- P4HA1 (prolyl 4-hydroxylase subunit alpha 1)
- ANGPTL4 (angiopoietin like 4)
- PRTG (protogenin)
- GARRE1 (granule associated Rac and RHOG effector 1)
- RAD54L2 (RAD54 like 2)
- ZNFX1 (zinc finger NFX1-type containing 1)
- CADM2 (cell adhesion molecule 2)
- MGAT5 (alpha-1,6-mannosylglycoprotein 6-beta-N-acetylglucosaminyltransferase)
- RPL36 (ribosomal protein L36)
- DEK (DEK proto-oncogene)
- EFNA5 (ephrin A5)
- HILPDA (hypoxia inducible lipid droplet associated)
- STMN1 (stathmin 1)
- CCNL1 (cyclin L1)
- FHIP1A (FHF complex subunit HOOK interacting protein 1A)
- DDX60 (DExD/H-box helicase 60)
- FHIT (fragile histidine triad diadenosine triphosphatase)
- GPCPD1 (glycerophosphocholine phosphodiesterase 1)
- RPL12 (ribosomal protein L12)
- FAM162A (family with sequence similarity 162 member A)
- SOD2 (superoxide dismutase 2)
- CACNG8 (calcium voltage-gated channel auxiliary subunit gamma 8)
- TUBA1B (tubulin alpha 1b)

Decreased expression (100):
- GAPDH (glyceraldehyde-3-phosphate dehydrogenase)
- HSPA5 (heat shock protein family A (Hsp70) member 5)
- DLG1 (discs large MAGUK scaffold protein 1)
- SMURF2 (SMAD specific E3 ubiquitin protein ligase 2)
- SRGAP1 (SLIT-ROBO Rho GTPase activating protein 1)
- SLC4A7 (solute carrier family 4 member 7)
- LOC112694756 (uncharaterized LOC112694756)
- TM4SF1 (transmembrane 4 L six family member 1)
- TFPI (tissue factor pathway inhibitor)
- TOP1 (DNA topoisomerase I)
- TXNRD1 (thioredoxin reductase 1)
- MACF1 (microtubule actin crosslinking factor 1)
- EHBP1 (EH domain binding protein 1)
- TRIO (trio Rho guanine nucleotide exchange factor)
- ARHGAP5 (Rho GTPase activating protein 5)
- AHNAK (AHNAK nucleoprotein)
- UAP1 (UDP-N-acetylglucosamine pyrophosphorylase 1)
- USP34 (ubiquitin specific peptidase 34)
- ASAP1 (ArfGAP with SH3 domain, ankyrin repeat and PH domain 1)
- HSP90B1 (heat shock protein 90 beta family member 1)
- ASAP2 (ArfGAP with SH3 domain, ankyrin repeat and PH domain 2)
- CANX (calnexin)
- CMIP (c-Maf inducing protein)
- RAI1 (retinoic acid induced 1)
- ITGB1 (integrin subunit beta 1)
- PHLDB2 (pleckstrin homology like domain family B member 2)
- RPL26 (ribosomal protein L26)
- SDCCAG8 (SHH signaling and ciliogenesis regulator SDCCAG8)
- ACTG1 (actin gamma 1)
- SERPINB9 (serpin family B member 9)
- KTN1 (kinectin 1)
- TMEM41B (transmembrane protein 41B)
- BCAR3 (BCAR3 adaptor protein, NSP family member)
- CSNK1A1 (casein kinase 1 alpha 1)
- SCD (stearoyl-CoA desaturase)
- SMAD3 (SMAD family member 3)
- ATP2B4 (ATPase plasma membrane Ca2+ transporting 4)
- HDLBP (high density lipoprotein binding protein)
- HSP90AB1 (heat shock protein 90 alpha family class B member 1)
- KMT2E (lysine methyltransferase 2E (inactive))
- WWTR1 (WW domain containing transcription regulator 1)
- ZEB1 (zinc finger E-box binding homeobox 1)
- BIRC6 (baculoviral IAP repeat containing 6)
- BABAM2 (BRISC and BRCA1 A complex member 2)
- TTC3 (tetratricopeptide repeat domain 3)
- CAPN2 (calpain 2)
- EEF2 (eukaryotic translation elongation factor 2)
- IL1RAPL1 (interleukin 1 receptor accessory protein like 1)
- RACK1 (receptor for activated C kinase 1)
- IGF2BP3 (insulin like growth factor 2 mRNA binding protein 3)
- ANKRD28 (ankyrin repeat domain 28)
- ANKRD17 (ankyrin repeat domain 17)
- RPS6 (ribosomal protein S6)
- BMERB1 (bMERB domain containing 1)
- MT1X (metallothionein 1X)
- NPM1 (nucleophosmin 1)
- COG5 (component of oligomeric golgi complex 5)
- PLK2 (polo like kinase 2)
- ZFP36L1 (ZFP36 like 1 zinc finger CCCH-type)
- RAP2B (RAP2B, member of RAS oncogene family)
- IGF2BP2 (insulin like growth factor 2 mRNA binding protein 2)
- ANKRD12 (ankyrin repeat domain 12)
- PSD3 (pleckstrin and Sec7 domain containing 3)
- TAOK1 (TAO kinase 1)
- EIF5B (eukaryotic translation initiation factor 5B)
- ADGRG6 (adhesion G protein-coupled receptor G6)
- KDM4C (lysine demethylase 4C)
- SLC38A2 (solute carrier family 38 member 2)
- ANTXR2 (ANTXR cell adhesion molecule 2)
- OSMR (oncostatin M receptor)
- ARHGAP29 (Rho GTPase activating protein 29)
- FBXO11 (F-box protein 11)
- ERRFI1 (ERBB receptor feedback inhibitor 1)
- DNAJB6 (DnaJ heat shock protein family (Hsp40) member B6)
- DYNC1H1 (dynein cytoplasmic 1 heavy chain 1)
- PRRC2C (proline rich coiled-coil 2C)
- ANKHD1 (ankyrin repeat and KH domain containing 1)
- ZFAND3 (zinc finger AN1-type containing 3)
- CEP170 (centrosomal protein 170)
- ADARB1 (adenosine deaminase RNA specific B1)
- GCNT2 (glucosaminyl (N-acetyl) transferase 2 (I blood group))
- RPS8 (ribosomal protein S8)
- WDR26 (WD repeat domain 26)
- UACA (uveal autoantigen with coiled-coil domains and ankyrin repeats)
- PYGB (glycogen phosphorylase B)
- ARF1 (ARF GTPase 1)
- PRG2 (proteoglycan 2, pro eosinophil major basic protein)
- EGR1 (early growth response 1)
- EIF3A (eukaryotic translation initiation factor 3 subunit A)
- RAPGEF6 (Rap guanine nucleotide exchange factor 6)
- KDM4B (lysine demethylase 4B)
- HPCAL1 (hippocalcin like 1)
- SETX (senataxin)
- EIF1 (eukaryotic translation initiation factor 1)
- DENND1A (DENN domain containing 1A)
- RPL23 (ribosomal protein L23)
- RTN4 (reticulon 4)
- GARS1 (glycyl-tRNA synthetase 1)
- RB1CC1 (RB1 inducible coiled-coil 1)
- RASA2 (RAS p21 protein activator 2)
